Gene list: Hesperidin_LS 180
Species: Homo sapiens
Database: Harmonizome dataset Tahoe Therapeutics Tahoe 100M Perturbation Atlas
Description: Hesperidin perturbation in LS 180 cell line (Tahoe Therapeutics)
Set type: drug perturbation
Association: gene-drug perturbation associations by differential expression of gene following drug perturbation
Measurement: gene expression by RNA-seq

Increased expression (100):
- GAPDH (glyceraldehyde-3-phosphate dehydrogenase)
- HSP90AA1 (heat shock protein 90 alpha family class A member 1)
- NPM1 (nucleophosmin 1)
- PABPC1 (poly(A) binding protein cytoplasmic 1)
- HSP90AB1 (heat shock protein 90 alpha family class B member 1)
- FTH1 (ferritin heavy chain 1)
- RNF145 (ring finger protein 145)
- WAC (WW domain containing adaptor with coiled-coil)
- CTNNB1 (catenin beta 1)
- EREG (epiregulin)
- GFPT1 (glutamine--fructose-6-phosphate transaminase 1)
- PCBP2 (poly(rC) binding protein 2)
- ENO1 (enolase 1)
- MUC6 (mucin 6, oligomeric mucus/gel-forming (gene/pseudogene))
- HSPD1 (heat shock protein family D (Hsp60) member 1)
- RBPJ (recombination signal binding protein for immunoglobulin kappa J region)
- ANKRD11 (ankyrin repeat domain 11)
- HNRNPA1 (heterogeneous nuclear ribonucleoprotein A1)
- PPP2R2A (protein phosphatase 2 regulatory subunit Balpha)
- AREG (amphiregulin)
- HERPUD1 (homocysteine inducible ER protein with ubiquitin like domain 1)
- FTL (ferritin light chain)
- MED13L (mediator complex subunit 13L)
- HSPA9 (heat shock protein family A (Hsp70) member 9)
- RPS23 (ribosomal protein S23)
- B2M (beta-2-microglobulin)
- TXNIP (thioredoxin interacting protein)
- RPLP0 (ribosomal protein lateral stalk subunit P0)
- UBA6 (ubiquitin like modifier activating enzyme 6)
- RAB3GAP1 (RAB3 GTPase activating protein catalytic subunit 1)
- XPO1 (exportin 1)
- FNDC3B (fibronectin type III domain containing 3B)
- NUP58 (nucleoporin 58)
- YBX1 (Y-box binding protein 1)
- TRA2A (transformer 2 alpha homolog)
- LGR4 (leucine rich repeat containing G protein-coupled receptor 4)
- EPS8 (EGFR pathway substrate 8, signaling adaptor)
- KMT2E (lysine methyltransferase 2E (inactive))
- DYRK1A (dual specificity tyrosine phosphorylation regulated kinase 1A)
- BCLAF1 (BCL2 associated transcription factor 1)
- KIF5B (kinesin family member 5B)
- PUM1 (pumilio RNA binding family member 1)
- PDIA6 (protein disulfide isomerase family A member 6)
- PTBP3 (polypyrimidine tract binding protein 3)
- ARID4B (AT-rich interaction domain 4B)
- KDM6A (lysine demethylase 6A)
- RPL23 (ribosomal protein L23)
- MATR3 (matrin 3)
- GARS1 (glycyl-tRNA synthetase 1)
- ZNF292 (zinc finger protein 292)
- TM9SF3 (transmembrane 9 superfamily member 3)
- PTEN (phosphatase and tensin homolog)
- RPS25 (ribosomal protein S25)
- TPM3 (tropomyosin 3)
- DDIT4 (DNA damage inducible transcript 4)
- EIF4A2 (eukaryotic translation initiation factor 4A2)
- ARIH1 (ariadne RBR E3 ubiquitin protein ligase 1)
- POTEF (POTE ankyrin domain family member F)
- HNRNPA2B1 (heterogeneous nuclear ribonucleoprotein A2/B1)
- YTHDC1 (YTH N6-methyladenosine RNA binding protein C1)
- GPBP1 (GC-rich promoter binding protein 1)
- PDIA3 (protein disulfide isomerase family A member 3)
- VMP1 (vacuole membrane protein 1)
- RBM39 (RNA binding motif protein 39)
- NAMPT (nicotinamide phosphoribosyltransferase)
- SET (SET nuclear proto-oncogene)
- WDR43 (WD repeat domain 43)
- NCKAP1 (NCK associated protein 1)
- ACTR3 (actin related protein 3)
- CCNL1 (cyclin L1)
- MKLN1 (muskelin 1)
- PSMD14 (proteasome 26S subunit, non-ATPase 14)
- ERRFI1 (ERBB receptor feedback inhibitor 1)
- PHLDA1 (pleckstrin homology like domain family A member 1)
- RAB1A (RAB1A, member RAS oncogene family)
- RSRC2 (arginine and serine rich coiled-coil 2)
- UBE2D3 (ubiquitin conjugating enzyme E2 D3)
- CUL3 (cullin 3)
- FAM13A (family with sequence similarity 13 member A)
- TFG (trafficking from ER to golgi regulator)
- ANXA1 (annexin A1)
- MDM2 (MDM2 proto-oncogene)
- RAD21 (RAD21 cohesin complex component)
- ZNF148 (zinc finger protein 148)
- PELI1 (pellino E3 ubiquitin protein ligase 1)
- HELZ (helicase with zinc finger)
- FXR1 (FMR1 autosomal homolog 1)
- CCNY (cyclin Y)
- MBNL1 (muscleblind like splicing regulator 1)
- FRYL (FRY like transcription coactivator)
- GLG1 (golgi glycoprotein 1)
- DHX15 (DEAH-box helicase 15)
- DSCAM (DS cell adhesion molecule)
- TMBIM6 (transmembrane BAX inhibitor motif containing 6)
- EIF4G2 (eukaryotic translation initiation factor 4 gamma 2)
- FOS (Fos proto-oncogene, AP-1 transcription factor subunit)
- ATF4 (activating transcription factor 4)
- ATP2B1 (ATPase plasma membrane Ca2+ transporting 1)
- SLMAP (sarcolemma associated protein)
- TSC22D2 (TSC22 domain family member 2)

Decreased expression (100):
NPSR1, ONECUT3, TMSB10, HSP90B1, NALF1, ATP1B1, CEMIP, H1-0, CD55, ANXA2, KLF5, PRELID2, TPT1, PRSS3, POF1B, CADPS, ANTXR2, NDRG1, RRBP1, MBD5, PTPRK, GRIN2B, VCL, BTBD9, GCC2,
FERMT1, TNS4, FLNB, TRIM2, PTPRR, GMDS, SLC2A1, SCD, PATJ, LAMB3, ANK3, MECOM, MYO1D, ACTN4, MUC17, LOC112694756, ITGB4, BACE2, AHNAK, MT2A, ITGA2, PARP4, PLEC, PSD3, HSPA5,
TFF3, NAALADL2, HSD17B12, EFNB2, NKD1, ATXN1, CD44, ZBTB20, KIAA1217, NFIA, PTPRB, LAMA4, TBC1D22A, HDLBP, CYP3A5, ITFG1, CCSER1, ICA1, GREB1L, MYO1E, NRN1, CEP95, RESF1, BTG1, MTAP,
FOXP1, ST3GAL1, CRYBG1, CAB39, SH3D19, SERPINB5, PDIA4, CCDC146, AGAP1, AGR2, ABCC3, KLF6, RNF217, MICAL2, GOLGB1, GPHN, SPTBN1, SLCO1B3, SOX4, ABHD17C, THSD4, IRF2BP2, KDM7A, MPRIP, MT1X
